Organism: Homo sapiens
Source: Harmonizome dataset NIBR DRUG-seq U2OS MoA Box Gene Expression Profiles
Set type: drug perturbation
Association: gene-drug perturbation associations by differential expression of gene following drug perturbation
Measurement: gene expression by RNA-seq

Increased expression (8):
- MICB (MHC class I polypeptide-related sequence B)
- FES (FES proto-oncogene, tyrosine kinase)
- PPDPF (pancreatic progenitor cell differentiation and proliferation factor)
- MYL6 (myosin light chain 6)
- HSPB1 (heat shock protein family B (small) member 1)
- CDC20 (cell division cycle 20)
- SNRPA (small nuclear ribonucleoprotein polypeptide A)
- SEMA4A (semaphorin 4A)

Decreased expression (31):
- UQCRB (ubiquinol-cytochrome c reductase binding protein)
- RND3 (Rho family GTPase 3)
- DEXI (Dexi homolog)
- GXYLT2 (glucoside xylosyltransferase 2)
- SAAL1 (serum amyloid A like 1)
- WDR48 (WD repeat domain 48)
- MRPL32 (mitochondrial ribosomal protein L32)
- PARN (poly(A)-specific ribonuclease)
- TSC22D1 (TSC22 domain family member 1)
- KLHL18 (kelch like family member 18)
- NPHP4 (nephrocystin 4)
- MTHFD2 (methylenetetrahydrofolate dehydrogenase (NADP+ dependent) 2, methenyltetrahydrofolate cyclohydrolase)
- KIAA2013 (KIAA2013)
- CCNJL (cyclin J like)
- RBM48 (RNA binding motif protein 48)
- LRRC37B (leucine rich repeat containing 37B)
- UTP3 (UTP3 small subunit processome component)
- CTSZ (cathepsin Z)
- RGS9BP (regulator of G protein signaling 9 binding protein)
- PDCD2 (programmed cell death 2)
- APH1A (aph-1A gamma-secretase subunit)
- ISCA1 (iron-sulfur cluster assembly 1)
- DCD (dermcidin)
- VIM (vimentin)
- COX10 (cytochrome c oxidase assembly factor heme A:farnesyltransferase COX10)
- MAP1LC3B (microtubule associated protein 1 light chain 3 beta)
- TMPRSS4 (transmembrane serine protease 4)
- EIF3M (eukaryotic translation initiation factor 3 subunit M)
- OGFRL1 (opioid growth factor receptor like 1)
- ABCD4 (ATP binding cassette subfamily D member 4)
- GJD3 (gap junction protein delta 3)

Gene list: AA-39-ZQ15_0.01uM
Dose=0.01uM, Phenylbutyric acid, Histone Deacetylase (HDAC) Inhibitors;Apoptosis Inducers targeting HDAC3 (Novartis, 4775)
Link: https://pubchem.ncbi.nlm.nih.gov/compound/4775
